Gene set: MAP1B
Organism: Homo sapiens
Source: Harmonizome dataset CM4AI KOLF21J CRISPRi Gene Perturbation Atlas
Set type: gene perturbation
Association: gene-gene perturbation associations by differential expression of gene A following perturbation of gene B
Measurement: gene expression by RNA-seq
microtubule-associated protein 1B. This gene encodes a protein that belongs to the microtubule-associated protein family. The proteins of this family are thought to be involved in microtubule assembly, which is an essential step in neurogenesis. The product of this gene is a precursor polypeptide that presumably undergoes proteolytic processing to generate the final MAP1B heavy chain and LC1 light chain. Gene knockout studies of the mouse microtubule-associated protein 1B gene suggested an important role in development and function of the nervous system. [provided by RefSeq, Jul 2008] (NCBI Entrez Gene Database, 4131)

Increased expression (223):
GPR75, PLCH2, TNFSF18, TNFSF10, GIMAP4, CA6, GUCY2F, PCDH8, GNAT1, LRRC10B, PAX8, IFI44L, RAX, CD274, EGFLAM, FGD1, AKR7L, SLC46A3, GNLY, TXNDC8, CAMP, CELA3B, UBA7, KHDC3L, LVRN,
GPAT2, OR56A5, FAM9B, RNASE6, AMELX, NR2F2, MEIG1, ZC2HC1B, MAS1, MYL2, LDHC, SOWAHB, HBZ, HBM, KRT72, BFSP2, IL2RA, MPO, SMLR1, SP6, CD3G, NTRK1, DRC11L, AVPR1B, OPRM1,
GPR35, RCVRN, HTRA4, KRT80, FMO2, RSPH4A, LMNTD1, H3-5, HTD2, GUCY1A1, NOTCH2NLB, C8orf90, H2BK1, CFAP276, CFAP107, H2BW1, PLPP4, MINAR2, CCDC198, PROX2, WNT16, MSX2, NR1I3, OLAH, MAL,
FAM43A, ITK, PCDHB12, DMP1, IFITM2, SIM2, SH3TC2, CDKN2A, DOK7, GRAP, UGT2B4, F5, LTB, SMCP, PCDHGC5, OOSP1, SAA4, P2RY2, PCDHGB4, OR1M1, HAVCR1, APOC3, ALDH3B1, TRIM54, C2CD4D,
SERPINA5, ISL1, SEC14L3, KAZALD1, CHST5, KLHL41, MS4A1, PCDHGB5, PCDHGB1, LRCOL1, NPPA, FNDC9, MRLN, EFCAB9, BTNL3, TEKT1, TIPE2, RIPK3, RIN3, GPR142, SMPD1, STRC, MB, NICN1, RIIAD1,
LY6G6C, NMBR, TMPPE, LHX3, RGCC, P2RX6, PLA1A, CHRNA9, PTPN20, PTPN22, ITGB7, TPPP3, PENK, BCL2A1, OR6B1, KIF12, TNRC18, UQCRQ, ACKR1, RNF224, NUTM2A, GALNT15, FUT6, ROM1, TMPRSS15,
IRX4, PAGE2B, FGF10, HHIPL2, ABRA, GP1BB, KRT15, HBA1, RNF222, GPR50, ACSM4, IRX1, SLC8A2, MRPL1, BHMT, FBN2, USHBP1, PHF20L1, EMG1, SLC6A6, LSM2, IRAK3, G6PC3, POU3F2, PTPRQ,
DTNBP1, PURB, SPATA22, ZNF169, EPHB3, NKAIN1, YAE1, CAPRIN1, IMP3, APAF1, LDLRAD4, ARID3B, ZDHHC18, TIPRL, TAF13, TIGD3, ZNF451, GTF3A, UQCRH, KYAT3, DAXX, SHMT1, MMP15, CCDC144A, CCT5,
DMAP1, TAX1BP3, GEM, TAFA4, ZNF724, DDX28, RFFL, ZNF385B, NANOG, NFASC, ZNF680, DNAJC5, ADH5, SFPQ, XIAP, COQ7, ALDH1B1, MDGA2, ZNF432, TMEM200B, NUTM1, AMMECR1, INTS13

Decreased expression (114):
- PLXND1 (plexin D1)
- KIAA0319L (KIAA0319 like)
- PTPRM (protein tyrosine phosphatase receptor type M)
- MYBPC1 (myosin binding protein C1)
- CLDN1 (claudin 1)
- IL11RA (interleukin 11 receptor subunit alpha)
- STXBP5 (syntaxin binding protein 5)
- POGLUT1 (protein O-glucosyltransferase 1)
- RPS6KA4 (ribosomal protein S6 kinase A4)
- THSD4 (thrombospondin type 1 domain containing 4)
- TFCP2L1 (transcription factor CP2 like 1)
- A1CF (APOBEC1 complementation factor)
- SLITRK3 (SLIT and NTRK like family member 3)
- CUL3 (cullin 3)
- SLC30A8 (solute carrier family 30 member 8)
- KLRG1 (killer cell lectin like receptor G1)
- PRPF31 (pre-mRNA processing factor 31)
- LRRC8C-DT (LRRC8C divergent transcript)
- FGF18 (fibroblast growth factor 18)
- TICAM1 (TIR domain containing adaptor molecule 1)
- CLCNKA (chloride voltage-gated channel Ka)
- C17orf113 (chromosome 17 open reading frame 113)
- CACNG7 (calcium voltage-gated channel auxiliary subunit gamma 7)
- SMIM43 (small integral membrane protein 43)
- MGAM (maltase-glucoamylase)
- PRDM7 (PR/SET domain 7)
- GPR183 (G protein-coupled receptor 183)
- SPRR2F (small proline rich protein 2F)
- NXPE1 (neurexophilin and PC-esterase domain family member 1)
- SGPP2 (sphingosine-1-phosphate phosphatase 2)
- TNFSF13B (TNF superfamily member 13b)
- BTN1A1 (butyrophilin subfamily 1 member A1)
- IFIT2 (interferon induced protein with tetratricopeptide repeats 2)
- ELF4 (E74 like ETS transcription factor 4)
- GBA3 (glucosylceramidase beta 3 (gene/pseudogene))
- HRCT1 (histidine rich carboxyl terminus 1)
- ERICH6 (glutamate rich 6)
- S100A14 (S100 calcium binding protein A14)
- MORN5 (MORN repeat containing 5)
- CFI (complement factor I)
- SIAH3 (siah E3 ubiquitin protein ligase family member 3)
- NCR3LG1 (natural killer cell cytotoxicity receptor 3 ligand 1)
- SLC52A1 (solute carrier family 52 member 1)
- CXCR4 (C-X-C motif chemokine receptor 4)
- ART4 (ADP-ribosyltransferase 4 (inactive) (Dombrock blood group))
- C3orf49 (chromosome 3 open reading frame 49)
- GPR146 (G protein-coupled receptor 146)
- SLITRK1 (SLIT and NTRK like family member 1)
- DDX4 (DEAD-box helicase 4)
- SUPT20H (SPT20 homolog, SAGA complex component)
- PDE9A (phosphodiesterase 9A)
- TBC1D9 (TBC1 domain family member 9)
- DENND3 (DENN domain containing 3)
- TLCD4 (TLC domain containing 4)
- FGF12 (fibroblast growth factor 12)
- ICAM3 (intercellular adhesion molecule 3)
- CR2 (complement C3d receptor 2)
- CEBPD (CCAAT enhancer binding protein delta)
- MSH3 (mutS homolog 3)
- NPIPB15 (nuclear pore complex interacting protein family member B15)
- FLT4 (fms related receptor tyrosine kinase 4)
- KCNV2 (potassium voltage-gated channel modifier subfamily V member 2)
- ZNF583 (zinc finger protein 583)
- PLK4 (polo like kinase 4)
- CYTL1 (cytokine like 1)
- GARRE1 (granule associated Rac and RHOG effector 1)
- TRAPPC9 (trafficking protein particle complex subunit 9)
- ENPP1 (ectonucleotide pyrophosphatase/phosphodiesterase 1)
- PCNX1 (pecanex 1)
- COQ4 (coenzyme Q4)
- FAM229A (family with sequence similarity 229 member A)
- ADGRE5 (adhesion G protein-coupled receptor E5)
- SOX10 (SRY-box transcription factor 10)
- GPR87 (G protein-coupled receptor 87)
- FBXO4 (F-box protein 4)
- AP4B1 (adaptor related protein complex 4 subunit beta 1)
- SLC16A10 (solute carrier family 16 member 10)
- LDAH (lipid droplet associated hydrolase)
- SLC4A1AP (solute carrier family 4 member 1 adaptor protein)
- IQCE (IQ motif containing E)
- TBC1D8 (TBC1 domain family member 8)
- AKAP13 (A-kinase anchoring protein 13)
- HEXA (hexosaminidase subunit alpha)
- MSL3 (MSL complex subunit 3)
- NDUFA9 (NADH:ubiquinone oxidoreductase subunit A9)
- ZBTB47 (zinc finger and BTB domain containing 47)
- TNFRSF10B (TNF receptor superfamily member 10b)
- LPCAT2 (lysophosphatidylcholine acyltransferase 2)
- ZDHHC11B (zDHHC palmitoyltransferase 11B (putative))
- CRADD (CARD and death domain containing adaptor protein)
- SLIT2 (slit guidance ligand 2)
- AKAP10 (A-kinase anchoring protein 10)
- B3GNT4 (UDP-GlcNAc:betaGal beta-1,3-N-acetylglucosaminyltransferase 4)
- CCDC196 (coiled-coil domain containing 196)
- C22orf23 (chromosome 22 open reading frame 23)
- SULT1C2 (sulfotransferase family 1C member 2)
- PAAF1 (proteasomal ATPase associated factor 1)
- C3orf18 (chromosome 3 open reading frame 18)
- CHRNB2 (cholinergic receptor nicotinic beta 2 subunit)
- TATDN2 (TatD DNase domain containing 2)
- DNAJB7 (DnaJ heat shock protein family (Hsp40) member B7)
- RAI2 (retinoic acid induced 2)
- GUCD1 (guanylyl cyclase domain containing 1)
- MCF2L (MCF.2 cell line derived transforming sequence like)
- NAP1L2 (nucleosome assembly protein 1 like 2)
- PREX2 (phosphatidylinositol-3,4,5-trisphosphate dependent Rac exchange factor 2)
- MAP1B (microtubule associated protein 1B)
- ZNHIT2 (zinc finger HIT-type containing 2)
- ZNF888 (zinc finger protein 888)
- PRR12 (proline rich 12)
- MAGI3 (membrane associated guanylate kinase, WW and PDZ domain containing 3)
- THOC5 (THO complex subunit 5)
- AKNA (AT-hook transcription factor)
- WASHC2A (WASH complex subunit 2A)
